trimethylcolchicinic acid-4202
Homo sapiens, Harmonizome dataset CMAP Signatures of Differentially Expressed Genes for Small Molecules

Set type: small molecule perturbation
Association: gene-small molecule associations by differential expression of gene following small molecule perturbation
Measurement: gene expression by microarray

Increased expression (98):
- CYTH1 (cytohesin 1)
- MMP3 (matrix metallopeptidase 3)
- QPCTL (glutaminyl-peptide cyclotransferase like)
- ADCY10 (adenylate cyclase 10)
- RGS5 (regulator of G protein signaling 5)
- ANKH (ANKH inorganic pyrophosphate transport regulator)
- FSCN3 (fascin actin-bundling protein 3)
- FAAP100 (FA core complex associated protein 100)
- HEATR6 (HEAT repeat containing 6)
- DHRS7 (dehydrogenase/reductase 7)
- TWF1 (twinfilin actin binding protein 1)
- GK3 (glycerol kinase 3)
- RGS4 (regulator of G protein signaling 4)
- NPC1 (NPC intracellular cholesterol transporter 1)
- OSGIN2 (oxidative stress induced growth inhibitor family member 2)
- SMO (smoothened, frizzled class receptor)
- MUC3A (mucin 3A, cell surface associated)
- INPP5J (inositol polyphosphate-5-phosphatase J)
- ZBTB20 (zinc finger and BTB domain containing 20)
- ABCG1 (ATP binding cassette subfamily G member 1)
- AP2A2 (adaptor related protein complex 2 subunit alpha 2)
- CCDC71 (coiled-coil domain containing 71)
- RALGPS2 (Ral GEF with PH domain and SH3 binding motif 2)
- SCARB1 (scavenger receptor class B member 1)
- ACOT11 (acyl-CoA thioesterase 11)
- PKN2 (protein kinase N2)
- BAGE (B melanoma antigen)
- PALMD (palmdelphin)
- RBFA (ribosome binding factor A)
- RBMS3 (RNA binding motif single stranded interacting protein 3)
- CCDC28B (coiled-coil domain containing 28B)
- IQCK (IQ motif containing K)
- LRP1 (LDL receptor related protein 1)
- MEF2D (myocyte enhancer factor 2D)
- HLA-DQB1 (major histocompatibility complex, class II, DQ beta 1)
- PAWR (pro-apoptotic WT1 regulator)
- RHEB (Ras homolog, mTORC1 binding)
- PTPRN2 (protein tyrosine phosphatase receptor type N2)
- GOLGA6A (golgin A6 family member A)
- PDLIM5 (PDZ and LIM domain 5)
- HSF2BP (heat shock transcription factor 2 binding protein)
- APLP2 (amyloid beta precursor like protein 2)
- HBB (hemoglobin subunit beta)
- FKBP10 (FKBP prolyl isomerase 10)
- ZNF639 (zinc finger protein 639)
- SPOCK2 (SPARC (osteonectin), cwcv and kazal like domains proteoglycan 2)
- RB1 (RB transcriptional corepressor 1)
- ALK (ALK receptor tyrosine kinase)
- UGT2B15 (UDP glucuronosyltransferase family 2 member B15)
- ERO1B (endoplasmic reticulum oxidoreductase 1 beta)
- SKP2 (S-phase kinase associated protein 2)
- PDLIM3 (PDZ and LIM domain 3)
- ASPN (asporin)
- PHF20L1 (PHD finger protein 20 like 1)
- NUDC (nuclear distribution C, dynein complex regulator)
- MAGEA5P (MAGE family member A5, pseudogene)
- MMP9 (matrix metallopeptidase 9)
- SLC14A1 (solute carrier family 14 member 1 (Kidd blood group))
- GAL3ST4 (galactose-3-O-sulfotransferase 4)
- UTP18 (UTP18 small subunit processome component)
- FRZB (frizzled related protein)
- MYCL (MYCL proto-oncogene, bHLH transcription factor)
- RPS14 (ribosomal protein S14)
- ZNF589 (zinc finger protein 589)
- BATF (basic leucine zipper ATF-like transcription factor)
- LEF1 (lymphoid enhancer binding factor 1)
- SCD (stearoyl-CoA desaturase)
- NFKBIL1 (NFKB inhibitor like 1)
- RAB36 (RAB36, member RAS oncogene family)
- ACVR1B (activin A receptor type 1B)
- ZMIZ2 (zinc finger MIZ-type containing 2)
- PTGDR2 (prostaglandin D2 receptor 2)
- HOMER3 (homer scaffold protein 3)
- SPTBN1 (spectrin beta, non-erythrocytic 1)
- NF1 (neurofibromin 1)
- GPR21 (G protein-coupled receptor 21)
- LRRFIP1 (LRR binding FLII interacting protein 1)
- HAP1 (huntingtin associated protein 1)
- WSB1 (WD repeat and SOCS box containing 1)
- KRT7 (keratin 7)
- PDPR (pyruvate dehydrogenase phosphatase regulatory subunit)
- RAPGEF2 (Rap guanine nucleotide exchange factor 2)
- TNFAIP3 (TNF alpha induced protein 3)
- GOLGA2 (golgin A2)
- NPRL2 (NPR2 like, GATOR1 complex subunit)
- TDO2 (tryptophan 2,3-dioxygenase)
- APC (APC regulator of Wnt signaling pathway)
- C14orf93 (chromosome 14 open reading frame 93)
- CYP1A1 (cytochrome P450 family 1 subfamily A member 1)
- CBL (Cbl proto-oncogene)
- FCN1 (ficolin 1)
- PVR (PVR cell adhesion molecule)
- FN1 (fibronectin 1)
- CACNA2D1 (calcium voltage-gated channel auxiliary subunit alpha2delta 1)
- IL18R1 (interleukin 18 receptor 1)
- TNIK (TRAF2 and NCK interacting kinase)
- NAB1 (NGFI-A binding protein 1)
- ELOVL2 (ELOVL fatty acid elongase 2)

Decreased expression (95):
- ABCB8 (ATP binding cassette subfamily B member 8)
- ADAM2 (ADAM metallopeptidase domain 2)
- ADAM23 (ADAM metallopeptidase domain 23)
- ANKRD2 (ankyrin repeat domain 2)
- BMERB1 (bMERB domain containing 1)
- C22orf46P (chromosome 22 open reading frame 46, pseudogene)
- C8A (complement C8 alpha chain)
- CASP5 (caspase 5)
- CASS4 (Cas scaffold protein family member 4)
- CCDC198 (coiled-coil domain containing 198)
- CDC42EP1 (CDC42 effector protein 1)
- CLDN1 (claudin 1)
- CLEC16A (C-type lectin domain containing 16A)
- CLTCL1 (clathrin heavy chain like 1)
- CNN1 (calponin 1)
- CORO1A (coronin 1A)
- CPPED1 (calcineurin like phosphoesterase domain containing 1)
- DNAL4 (dynein axonemal light chain 4)
- ELP6 (elongator acetyltransferase complex subunit 6)
- ERN2 (endoplasmic reticulum to nucleus signaling 2)
- FRMPD1 (FERM and PDZ domain containing 1)
- GMPR (guanosine monophosphate reductase)
- GNA14 (G protein subunit alpha 14)
- H2AC13 (H2A clustered histone 13)
- H2AC15 (H2A clustered histone 15)
- H3C7 (H3 clustered histone 7)
- HDAC5 (histone deacetylase 5)
- ICOS (inducible T cell costimulator)
- IFIT3 (interferon induced protein with tetratricopeptide repeats 3)
- IFT140 (intraflagellar transport 140)
- IL15RA (interleukin 15 receptor subunit alpha)
- ITGB7 (integrin subunit beta 7)
- JUNB (JunB proto-oncogene, AP-1 transcription factor subunit)
- KANSL3 (KAT8 regulatory NSL complex subunit 3)
- KDM5C (lysine demethylase 5C)
- KHDRBS2 (KH RNA binding domain containing, signal transduction associated 2)
- KLF13 (KLF transcription factor 13)
- LOC157562
- LTC4S (leukotriene C4 synthase)
- LY6D (lymphocyte antigen 6 family member D)
- MAZ (MYC associated zinc finger protein)
- MED9 (mediator complex subunit 9)
- MEIS1 (Meis homeobox 1)
- MGP (matrix Gla protein)
- MNX1 (motor neuron and pancreas homeobox 1)
- MRPL41 (mitochondrial ribosomal protein L41)
- MTCP1 (mature T cell proliferation 1)
- MTSS2 (MTSS I-BAR domain containing 2)
- MXD3 (MAX dimerization protein 3)
- MYO1F (myosin IF)
- NACA2 (nascent polypeptide associated complex subunit alpha 2)
- NOCT (nocturnin)
- ORAI3 (ORAI calcium release-activated calcium modulator 3)
- PCDH12 (protocadherin 12)
- PDE6C (phosphodiesterase 6C)
- PLBD1 (phospholipase B domain containing 1)
- PLEKHF1 (pleckstrin homology and FYVE domain containing 1)
- PRSS53 (serine protease 53)
- RAB3IL1 (RAB3A interacting protein like 1)
- RAPGEFL1 (Rap guanine nucleotide exchange factor like 1)
- RAPSN (receptor associated protein of the synapse)
- RGCC (regulator of cell cycle)
- RNF39 (ring finger protein 39)
- S1PR1 (sphingosine-1-phosphate receptor 1)
- SAYSD1 (SAYSVFN motif domain containing 1)
- SCG2 (secretogranin II)
- SDAD1 (SDA1 domain containing 1)
- SENP7 (SUMO specific peptidase 7)
- SERGEF (secretion regulating guanine nucleotide exchange factor)
- SLC2A6 (solute carrier family 2 member 6)
- SLC9A3 (solute carrier family 9 member A3)
- SMAD7 (SMAD family member 7)
- SOX12 (SRY-box transcription factor 12)
- SOX21 (SRY-box transcription factor 21)
- SPTBN2 (spectrin beta, non-erythrocytic 2)
- SUGCT (succinyl-CoA:glutarate-CoA transferase)
- SULT1B1 (sulfotransferase family 1B member 1)
- TBKBP1 (TBK1 binding protein 1)
- TESPA1 (thymocyte expressed, positive selection associated 1)
- TFAP4 (transcription factor AP-4)
- TIGD6 (tigger transposable element derived 6)
- TINAGL1 (tubulointerstitial nephritis antigen like 1)
- TLN1 (talin 1)
- TMPRSS4 (transmembrane serine protease 4)
- TRABD (TraB domain containing)
- TRMT9B (tRNA methyltransferase 9B (putative))
- TRPM2 (transient receptor potential cation channel subfamily M member 2)
- TSPAN2 (tetraspanin 2)
- UGT8 (UDP glycosyltransferase 8)
- USP20 (ubiquitin specific peptidase 20)
- VCPIP1 (valosin containing protein interacting protein 1)
- XAB2 (XPA binding protein 2)
- XRCC3 (X-ray repair cross complementing 3)
- ZBTB6 (zinc finger and BTB domain containing 6)
- ZNF286A (zinc finger protein 286A)
